Gene list: CD37
Species: Homo sapiens
Database: Harmonizome dataset CM4AI KOLF21J CRISPRi Gene Perturbation Atlas
Description: CD37 molecule. The protein encoded by this gene is a member of the transmembrane 4 superfamily, also known as the tetraspanin family. Most of these members are cell-surface proteins that are characterized by the presence of four hydrophobic domains. The proteins mediate signal transduction events that play a role in the regulation of cell development, activation, growth and motility. This encoded protein is a cell surface glycoprotein that is known to complex with integrins and other transmembrane 4 superfamily proteins. It may play a role in T-cell-B-cell interactions. Alternate splicing results in multiple transcript variants encoding different isoforms. [provided by RefSeq, Jul 2008] (NCBI Entrez Gene Database, 951)
Set type: gene perturbation
Association: gene-gene perturbation associations by differential expression of gene A following perturbation of gene B
Measurement: gene expression by RNA-seq

Increased expression (287):
SLC46A3 EMG1 CRHBP AGBL4 TPPP2 C19orf84 MAOB CBFA2T3 GCKR CLEC4C KCNJ4 PARP9 ACTL10 CCDC74B CPED1 CLC KBTBD12 ABCC2 LOXHD1 GPR179 FGF8 HIC1 PITX3 LOC124906010 SLC13A5
INSYN1 H4C11 IL17RC KCNJ5 SLC16A6 FETUB LOC105378220 NOL4 OR10A6 NRAP UPB1 COLEC10 EPHB3 TP53INP2 TNFRSF6B IL18R1 B3GNT4 MUC1 CHRNB3 MGAM2 PRDM1 LILRB3 FAM86B2 MOGAT3 BMP3
KCNE3 MROH6 AVP LACTBL1 DPPA3 TMEM82 NAA11 PTK6 RSPH1 C9orf152 MID2 CA1 C3orf22 BRINP2 CXCL1 ADAMTSL2 SP6 DRP2 ATP1A4 EIF4G3 TBATA AKR7L COXFA4L3 SMIM38 PNMA8B
SPATS1 C3AR1 RAG2 AVPR1A PNLIPRP1 LRTM3 LY6H HTR3E F5 CBLIF CPLANE2 SPACDR CATSPERT SPATA31G1 TEX53 THSD8 CPNE8-AS1 LIPT2-AS1 C1orf202 SEPTIN12 JHY CBY2 ITPRID1 SLC22A8 C4orf50
EIF4A2 ZFP28 PRB2 PCDHA7 COX7A1 IZUMO4 EFHB FPR2 RAET1G AKAP3 PARP3 PCDHB10 CLDN9 INO80B LGSN PABPC1L2B TIMD4 STARD6 MPPED1 ADPRH PGLYRP2 GLIPR1L2 S100G STYK1 CD79A
DNAJC5G POU3F2 PRSS33 AGR2 PRSS50 VWF SCNN1D KPNA7 NGB GP1BB YBX3 IHH LYPD5 PLGLB2 ANKRD33 WDFY4 TBC1D26 SHOX MAPK11 TSPAN12 LGALS14 NACA2 GLIPR1 CCDC152 CPA2
CDH15 CD248 SHISA8 P2RY11 SLC45A1 PLEKHN1 ISL2 MOB3C CPA4 GOLGA6C GFI1B KCNK9 CLIC5 ARL13A CFAP61 LY96 KLF2 GOLGA6B CLEC18C ABLIM3 SP100 MEIG1 C10orf105 NKPD1 SMPD1
ADAM20 PHOX2A MMP10 CD36 MZB1 GALNTL5 RP1 CHRDL2 OR14A2 SLC17A7 NLRP1 SNX17 EVI2A TMEM156 PTPN7 C11orf42 AOC3 MEIS1 CNTN2 FADS6 PPEF1 POTEI FUT6 ITGAM GH2
HRG LY6G5C MFNG CDC42EP5 ART1 CAMK1G AOC2 CACNG3 UBL3 TTC8 MED25 ATG7 PPIF LONRF1 ELP3 ABHD16A INTS10 RNF25 PREB ARHGEF39 PMFBP1 CD247 MAP7D2 SNX22 HBQ1
DACT3 TRAPPC8 DIS3L2 DGKI MAP7D1 SAMD15 CHD8 RNF227 MRPS6 SPRR2F CLSTN2 BYSL PM20D1 MRPL38 ANKRD13B KLHDC1 ANKRD42-DT FAM199X PLEKHB2 KDELR1 PIBF1 HCFC2 TRIM39 PKIA TGDS
PPDPF RDH5 LMBRD1 UQCC3 RERE NPAS1 LMAN2 ATP6V1E2 KIF5B NAP1L2 SCHIP1 L1TD1 CRYGD TEFM SAT2 TKT NANOG NME2 EIF3I DAP PSMD7 ETHE1 ERG28 PDCD2 PRDX5
RTRAF POLR2L CNN2 DPCD RNF123 MOCS2 POLE4 RAB19 ATG4D ZNF845 C6orf89 ACOT9

Decreased expression (120):
- H2AC7 (H2A clustered histone 7)
- ANKRD9 (ankyrin repeat domain 9)
- IFFO1 (intermediate filament family orphan 1)
- GDF3 (growth differentiation factor 3)
- ZC3H11A (zinc finger CCCH-type containing 11A)
- ADGRG6 (adhesion G protein-coupled receptor G6)
- PLCXD2 (phosphatidylinositol specific phospholipase C X domain containing 2)
- KLF11 (KLF transcription factor 11)
- RNF220 (ring finger protein 220)
- MALL (mal, T cell differentiation protein like)
- KIZ (kizuna centrosomal protein)
- MST1 (macrophage stimulating 1)
- GABRQ (gamma-aminobutyric acid type A receptor subunit theta)
- MBD1 (methyl-CpG binding domain protein 1)
- GNAI3 (G protein subunit alpha i3)
- GJA1 (gap junction protein alpha 1)
- NUTM2E (NUT family member 2E)
- TAOK3 (TAO kinase 3)
- TTLL5 (tubulin tyrosine ligase like 5)
- TRIM47 (tripartite motif containing 47)
- ATP8B4 (ATPase phospholipid transporting 8B4 (putative))
- KDM6B (lysine demethylase 6B)
- ARHGAP30 (Rho GTPase activating protein 30)
- SLC16A12 (solute carrier family 16 member 12)
- TCEAL7 (transcription elongation factor A like 7)
- NPR2 (natriuretic peptide receptor 2)
- IL17C (interleukin 17C)
- INHBE (inhibin subunit beta E)
- PIK3R6 (phosphoinositide-3-kinase regulatory subunit 6)
- MEA1 (male-enhanced antigen 1)
- MEDAG (mesenteric estrogen dependent adipogenesis)
- PRPH2 (peripherin 2)
- CFAP157 (cilia and flagella associated protein 157)
- RASGRP4 (RAS guanyl releasing protein 4)
- SEL1L2 (SEL1L2 adaptor subunit of SYVN1 ubiquitin ligase)
- HLA-DOB (major histocompatibility complex, class II, DO beta)
- RWDD2B (RWD domain containing 2B)
- TEKTIP1 (tektin bundle interacting protein 1)
- DAPL1 (death associated protein like 1)
- OXTR (oxytocin receptor)
- SPDYE17 (speedy/RINGO cell cycle regulator family member E17)
- TMEM61 (transmembrane protein 61)
- ITM2A (integral membrane protein 2A)
- FUT2 (fucosyltransferase 2 (H blood group))
- PRKCD (protein kinase C delta)
- EOLA2 (endothelium and lymphocyte associated ASCH domain 2)
- HFE (homeostatic iron regulator)
- GOLPH3 (golgi phosphoprotein 3)
- NOXA1 (NADPH oxidase activator 1)
- CDHR2 (cadherin related family member 2)
- FRS3 (fibroblast growth factor receptor substrate 3)
- SYT3 (synaptotagmin 3)
- ZNF577 (zinc finger protein 577)
- SLC26A6 (solute carrier family 26 member 6)
- COQ10B (coenzyme Q10B)
- DHX40 (DEAH-box helicase 40)
- ZNF260 (zinc finger protein 260)
- GP6 (glycoprotein VI platelet)
- ADAMTS5 (ADAM metallopeptidase with thrombospondin type 1 motif 5)
- FAR2 (fatty acyl-CoA reductase 2)
- FAM81A (family with sequence similarity 81 member A)
- ING3 (inhibitor of growth family member 3)
- ETFRF1 (electron transfer flavoprotein regulatory factor 1)
- HSD11B1L (hydroxysteroid 11-beta dehydrogenase 1 like)
- MROH9 (maestro heat like repeat family member 9)
- TNNC2 (troponin C2, fast skeletal type)
- MYLK (myosin light chain kinase)
- SLC25A51 (solute carrier family 25 member 51)
- FARP1 (FERM, ARH/RhoGEF and pleckstrin domain protein 1)
- PAFAH1B1 (platelet activating factor acetylhydrolase 1b regulatory subunit 1)
- NAA35 (N-alpha-acetyltransferase 35, NatC auxiliary subunit)
- SEC14L6 (SEC14 like lipid binding 6)
- PLGRKT (plasminogen receptor with a C-terminal lysine)
- ZNF699 (zinc finger protein 699)
- PRKCE (protein kinase C epsilon)
- ZNF600 (zinc finger protein 600)
- SIPA1L1 (signal induced proliferation associated 1 like 1)
- CDH3 (cadherin 3)
- NCBP2 (nuclear cap binding protein subunit 2)
- PGBD2 (piggyBac transposable element derived 2)
- LETM2 (leucine zipper and EF-hand containing transmembrane protein 2)
- PIP4P2 (phosphatidylinositol-4,5-bisphosphate 4-phosphatase 2)
- SLC2A11 (solute carrier family 2 member 11)
- CCSER1 (coiled-coil serine rich protein 1)
- SLU7 (spliceosome associated SLU7)
- UTP20 (UTP20 small subunit processome component)
- PHC3 (polyhomeotic homolog 3)
- TFAP4 (transcription factor AP-4)
- MEGF10-DT (MEGF10 divergent transcript)
- NAV2 (neuron navigator 2)
- SLC30A8 (solute carrier family 30 member 8)
- ABHD3 (abhydrolase domain containing 3, phospholipase)
- NCR1 (natural cytotoxicity triggering receptor 1)
- SMIM10L2A (small integral membrane protein 10 like 2A)
- SIAE (sialic acid acetylesterase)
- PUS10 (pseudouridine synthase 10)
- SLC38A9 (solute carrier family 38 member 9)
- UBL5 (ubiquitin like 5)
- ATG16L2 (autophagy related 16 like 2)
- WNK3 (WNK lysine deficient protein kinase 3)
- APBA1 (amyloid beta precursor protein binding family A member 1)
- DOCK11 (dedicator of cytokinesis 11)
- NPTX1 (neuronal pentraxin 1)
- AS3MT (arsenite methyltransferase)
- CACNB3 (calcium voltage-gated channel auxiliary subunit beta 3)
- CORO1A (coronin 1A)
- MYB (MYB proto-oncogene, transcription factor)
- TAF5L (TATA-box binding protein associated factor 5 like)
- CLDN1 (claudin 1)
- LIG3 (DNA ligase 3)
- CAPN10 (calpain 10)
- MECR (mitochondrial trans-2-enoyl-CoA reductase)
- MROH7 (maestro heat like repeat family member 7)
- GNG3 (G protein subunit gamma 3)
- SYPL2 (synaptophysin like 2)
- PLA2G15 (phospholipase A2 group XV)
- ACE (angiotensin I converting enzyme)
- MYH11 (myosin heavy chain 11)
- BMP7 (bone morphogenetic protein 7)
- ADM5 (adrenomedullin 5 (putative))
